Organism: Homo sapiens
Source: Enrichr library LINCS L1000 Chem Pert
Set type: genes differentially expressed after treatment with a drug or compound
Resource: https://clue.io/

Up-regulated or higher (60):
- ADCY9 (adenylate cyclase 9)
- AK2 (adenylate kinase 2)
- AKT1 (AKT serine/threonine kinase 1)
- ALPG (alkaline phosphatase, germ cell)
- AMACR (alpha-methylacyl-CoA racemase)
- ANAPC5 (anaphase promoting complex subunit 5)
- APEH (acylaminoacyl-peptide hydrolase)
- ARRB2 (arrestin beta 2)
- BHLHE40 (basic helix-loop-helix family member e40)
- BLCAP (BLCAP apoptosis inducing factor)
- BTN3A2 (butyrophilin subfamily 3 member A2)
- CAMK2B (calcium/calmodulin dependent protein kinase II beta)
- CARMIL1 (capping protein regulator and myosin 1 linker 1)
- CASP10 (caspase 10)
- CAST (calpastatin)
- CDKN2D (cyclin dependent kinase inhibitor 2D)
- CHD4 (chromodomain helicase DNA binding protein 4)
- CLN5 (CLN5 lysosomal BMP synthase)
- CRBN (cereblon)
- CREB1 (cAMP responsive element binding protein 1)
- CRY2 (cryptochrome circadian regulator 2)
- CRYZ (crystallin zeta)
- CST6 (cystatin E/M)
- DBP (D-box binding PAR bZIP transcription factor)
- DKC1 (dyskerin pseudouridine synthase 1)
- DKFZP434A062 (uncharacterized LOC26102)
- EDA2R (ectodysplasin A2 receptor)
- EI24 (EI24 autophagy associated transmembrane protein)
- FBXO24 (F-box protein 24)
- GAR1 (GAR1 ribonucleoprotein)
- HLA-DRA (major histocompatibility complex, class II, DR alpha)
- HNRNPH2 (heterogeneous nuclear ribonucleoprotein H2)
- HSPA13 (heat shock protein family A (Hsp70) member 13)
- HTR5A (5-hydroxytryptamine receptor 5A)
- IER3 (immediate early response 3)
- ITFG2 (integrin alpha FG-GAP repeat containing 2)
- KAT7 (lysine acetyltransferase 7)
- KCNK7 (potassium two pore domain channel subfamily K member 7)
- KHDRBS3 (KH RNA binding domain containing, signal transduction associated 3)
- KPNB1 (karyopherin subunit beta 1)
- NFIB (nuclear factor I B)
- NPEPL1 (aminopeptidase like 1)
- NPRL3 (NPR3 like, GATOR1 complex subunit)
- PLXNA1 (plexin A1)
- PRKX (protein kinase cAMP-dependent X-linked catalytic subunit)
- PROS1 (protein S)
- PRY (PTPN13 like Y-linked)
- PYCR3 (pyrroline-5-carboxylate reductase 3)
- RAD50 (RAD50 double strand break repair protein)
- RFPL2 (ret finger protein like 2)
- RFX1 (regulatory factor X1)
- RGS5 (regulator of G protein signaling 5)
- RPA1 (replication protein A1)
- RPL18 (ribosomal protein L18)
- SIKE1 (suppressor of IKBKE 1)
- SLC22A1 (solute carrier family 22 member 1)
- SLC3A2 (solute carrier family 3 member 2)
- SOS2 (SOS Ras/Rho guanine nucleotide exchange factor 2)
- SSTR3 (somatostatin receptor 3)
- TMEM230 (transmembrane protein 230)

Down-regulated or lower (18):
- CHD7 (chromodomain helicase DNA binding protein 7)
- CD46 (CD46 molecule)
- COL4A3 (collagen type IV alpha 3 chain)
- ANKRD36BP2 (ankyrin repeat domain 36B pseudogene 2)
- ADAMTS8 (ADAM metallopeptidase with thrombospondin type 1 motif 8)
- CPOX (coproporphyrinogen oxidase)
- GOSR1 (golgi SNAP receptor complex member 1)
- SESN1 (sestrin 1)
- B4GALT7 (beta-1,4-galactosyltransferase 7)
- AASS (aminoadipate-semialdehyde synthase)
- NUSAP1 (nucleolar and spindle associated protein 1)
- BABAM2 (BRISC and BRCA1 A complex member 2)
- URI1 (URI1 prefoldin like chaperone)
- ATP12A (ATPase H+/K+ transporting non-gastric alpha2 subunit)
- DYRK1B (dual specificity tyrosine phosphorylation regulated kinase 1B)
- LPGAT1 (lysophosphatidylglycerol acyltransferase 1)
- TUBB6 (tubulin beta 6 class V)
- CPNE6 (copine 6)

Gene set: CPC017 MCF7 6H-pp 2-10.0
